BRD-K94012289_OSI-027_HME1_24_h_0.12_um
Homo sapiens, Harmonizome dataset LINCS L1000 CMAP Signatures of Differentially Expressed Genes for Small Molecules

Set type: small molecule perturbation
Association: gene-small molecule associations by differential expression of gene following small molecule perturbation
Measurement: gene expression by L1000 assay

Increased expression (84):
- 1060P11.3
- ABCA1 (ATP binding cassette subfamily A member 1)
- ACKR3 (atypical chemokine receptor 3)
- ADGRG6 (adhesion G protein-coupled receptor G6)
- AMFR (autocrine motility factor receptor)
- AMIGO2 (adhesion molecule with Ig like domain 2)
- ANXA1 (annexin A1)
- ANXA4 (annexin A4)
- AXL (AXL receptor tyrosine kinase)
- BHLHE41 (basic helix-loop-helix family member e41)
- BPGM (bisphosphoglycerate mutase)
- CD200 (CD200 molecule)
- CD55 (CD55 molecule (Cromer blood group))
- CDH2 (cadherin 2)
- CEMIP (cell migration inducing hyaluronidase 1)
- CFD (complement factor D)
- CREBL2 (cAMP responsive element binding protein like 2)
- CST1 (cystatin SN)
- CTSF (cathepsin F)
- DKK3 (dickkopf Wnt signaling pathway inhibitor 3)
- DMD (dystrophin)
- DSE (dermatan sulfate epimerase)
- DUSP4 (dual specificity phosphatase 4)
- EGFR (epidermal growth factor receptor)
- EIF2S3 (eukaryotic translation initiation factor 2 subunit gamma)
- EIF3F (eukaryotic translation initiation factor 3 subunit F)
- EIF5A (eukaryotic translation initiation factor 5A)
- EMP1 (epithelial membrane protein 1)
- FBN2 (fibrillin 2)
- FCGBP (Fc gamma binding protein)
- FGFR1 (fibroblast growth factor receptor 1)
- GOLGA8B (golgin A8 family member B)
- GPR137B (G protein-coupled receptor 137B)
- GRN (granulin precursor)
- HBP1 (HMG-box transcription factor 1)
- HMGA2 (high mobility group AT-hook 2)
- IFI6 (interferon alpha inducible protein 6)
- IFITM1 (interferon induced transmembrane protein 1)
- IFITM2 (interferon induced transmembrane protein 2)
- IFITM3 (interferon induced transmembrane protein 3)
- IGF2BP2 (insulin like growth factor 2 mRNA binding protein 2)
- IGFBP7 (insulin like growth factor binding protein 7)
- IL1A (interleukin 1 alpha)
- IL1B (interleukin 1 beta)
- ITPR3 (inositol 1,4,5-trisphosphate receptor type 3)
- KCNMA1 (potassium calcium-activated channel subfamily M alpha 1)
- LAMA3 (laminin subunit alpha 3)
- LAMC2 (laminin subunit gamma 2)
- LINC00342 (long independently transcribed non-coding RNA 342)
- LTA4H (leukotriene A4 hydrolase)
- MFAP2 (microfibril associated protein 2)
- MFAP5 (microfibril associated protein 5)
- MFGE8 (milk fat globule EGF and factor V/VIII domain containing)
- MGP (matrix Gla protein)
- MME (membrane metalloendopeptidase)
- MMP1 (matrix metallopeptidase 1)
- MTA1 (metastasis associated 1)
- NAP1L1 (nucleosome assembly protein 1 like 1)
- NPDC1 (neural proliferation, differentiation and control 1)
- OLFM4 (olfactomedin 4)
- OLR1 (oxidized low density lipoprotein receptor 1)
- PABPC4 (poly(A) binding protein cytoplasmic 4)
- PAN2 (poly(A) specific ribonuclease subunit PAN2)
- PAPSS2 (3'-phosphoadenosine 5'-phosphosulfate synthase 2)
- PLSCR3 (phospholipid scramblase 3)
- PTHLH (parathyroid hormone like hormone)
- QARS
- RARRES1 (retinoic acid receptor responder 1)
- RGS10 (regulator of G protein signaling 10)
- RNASET2 (ribonuclease T2)
- SALL1 (spalt like transcription factor 1)
- SLPI (secretory leukocyte peptidase inhibitor)
- SOX11 (SRY-box transcription factor 11)
- SPINK1 (serine peptidase inhibitor Kazal type 1)
- SQSTM1 (sequestosome 1)
- SSPN (sarcospan)
- SULT1C2 (sulfotransferase family 1C member 2)
- SWAP70 (switching B cell complex subunit SWAP70)
- TGFB2 (transforming growth factor beta 2)
- TPM1 (tropomyosin 1)
- TUBA1A (tubulin alpha 1a)
- TUBB2B (tubulin beta 2B class IIb)
- VNN1 (vanin 1)
- XIST (X inactive specific transcript)

Decreased expression (52):
ACAT2, ANP32E, AURKA, BCHE, BIRC5, CCL19, CCNA2, CDC42, CDKN3, CKS1B, COL15A1, CPE, CXCL9, CYP51A1, DBI, DDIT4, DHCR7, EBP, FABP4, FASTKD3, FDFT1, GATA3, GPX3, HAT1, HMGCS1,
HMOX1, IDI1, INSIG1, ITGAE, LDLR, LMO4, MAP4K4, MSMO1, NEFH, NELL2, PAK6, PBK, PCSK6, RAD51C, SCD, SCGB2A2, SCML1, SCUBE2, SESN1, SUB1, SUV39H1, TIMELESS, TNFRSF21, TOP2A, TPX2,
TWF1, UBE2S
